Gene list: BRD-K95138506_-666_MCF7_6.0_h_10.0_um
Species: Homo sapiens
Database: Harmonizome dataset LINCS L1000 CMAP Signatures of Differentially Expressed Genes for Small Molecules
Set type: small molecule perturbation
Association: gene-small molecule associations by differential expression of gene following small molecule perturbation
Measurement: gene expression by L1000 assay

Increased expression (98):
1060P11.3, ABCB6, ACKR3, AK4, AKR1C3, ALDOC, ARG2, ATF3, BNIP3, BNIP3L, BTG1, C3, CCNE2, CD55, CEMIP, CKB, COL5A1, COMP, COXFA4L2, CSRP2, CXCL8, DDIT4, DDX3Y, DHRS2, DTL,
ENO2, ENPP1, FAM162A, FBN1, FCGBP, FOSL1, GARRE1, GBE1, GCLC, GOLGA8A, GOLGA8B, GPI, GSTM3, HEG1, HK2, HLA-B, HLA-C, HMOX1, HNRNPD, IFI16, IGFBP2, IGFBP3, IL6, IMPA2, JAM2,
JUN, KDM5D, KLF4, LGALS3BP, LGALS8, LGR5, LOX, LPAR2, MAFF, MAP1B, MAP1LC3B, MAPKAPK5, MUC5B, NAMPT, NDRG1, NFIL3, NR4A2, NRN1, P4HA1, P4HA2, PDK1, PFKFB3, PFKP, PGK1, PGM1,
PLAGL1, PLOD2, PLPP3, PMAIP1, PNMA2, PRNP, RBPMS, RNMT, S100A9, SEL1L3, SERPINE2, SERTAD2, SLC16A3, SLC2A1, SLC2A3, SLC39A8, SLC4A4, SPAG4, SRPX, STC1, TFF3, TXNIP, VEGFA

Decreased expression (41):
RGS5, TRPS1, RRS1, TM4SF1, SPRR1A, DLGAP5, RND3, SFN, KRT5, POSTN, CXCL14, KRT16, NTS, LGALS3, RTN2, KRT14, FAR2, FLRT3, LYPD3, KRT15, NCALD, NFIB, GABRP, KRT6B, NPM1,
HPGD, SERPINB5, PSRC1, PLK1, DKK1, CSTA, TACSTD2, VTCN1, CENPA, CCNF, CDC20, AURKA, PRPF4, C6orf62, CCDC86, NPY1R
